RUNX2 (DataSet_01_361)
Homo sapiens, KnockTF

Method: differential expression after knockdown or knockout of a transcription factor or cofactor; direction is not given

Most changed genes, in the source's order (500):
MAGEA10, CALCRL, GCSAML, MYLK3, IL33R, LYPLA2, IVL, ELOA2, RAG2, DMGDH, LHFPL1, KCNK2, CLEC12B, ANKRD31, ABCC12, ALDH3A1, SPRR2D, GLYCAM1, TMEM119, IKBKE, HIPK3, PDGFD, ZNF740, PNLIP, ABCD2,
CGREF1, LINC00320, TCN1, CABCOCO1, STAP1, IQUB, LOC401097, KCNN1, TRHDE, RIN1, H4C7, CARD18, ZBTB37, FHDC1, IL17C, KRT6A, PDGFRB, CCDC170, INPP1, PIK3R2, ERC2, PDE3A, DNAH14, OTOGL, PPP1R3E,
TEX55, TRIM40, SLCO1C1, ANP32D, BAG4, TGFBR3, AFP, PDC, ADCY10, GUCY2F, ATP10B, CD300LD, C6, SOX2-OT, SELE, ATF3, CBY2, LRRC55, MED12L, TEKTL1, KLF17, DBX2, LOC728613, DDX19A, ABHD12B,
BTG4, FAM124B, ACAA2, ELSPBP1, ZNF428, KLK12, TCP11, HPCAL4, CYP11B2, TXLNB, LINC03040, C6orf52, CCDC116, BLK, EFNA3, TNFRSF19, GJA10, CYTH4, PITPNM1, GLB1L2, PPP5C, ACADS, RFPL1S, APOBEC3C, PAK5,
TRPM4, KBTBD8, RGS19, SBNO2, NBL1, ELF5, AGPAT2, NAA60, HOXB1, TOP6BL, PRKCSH, ZMAT5, NKX2-3, DAGLB, ZC3H7B, PYDC1, LIG4, SPINT1, PCDHGB6, GDAP1, KCNV1, SLITRK5, GALNTL5, IFNL3, SELL,
ZBTB6, ARRB1, CLEC4F, FRMD3, TUBB1, ROPN1B, DMRTC2, SLC45A4, STARD3, PDE6C, GSTA2, COL22A1, ZNF354C, SYT10, ARFGAP2, PPP1R2P1, MTRF1, CNTD1, TSSK2, PI16, FLACC1, CCL7, IFNK, C5, SNRPB,
UGT1A8, MAMDC2, AQP11, CLEC2L, IPO7, HOXC4, ZNF750, CBLN4, NSUN7, LEFTY2, TREML3P, APOD, TEX12, CYB5D1, FGF10, GALNT3, GRK7, USP49, HHLA2, CYP2C8, GAS7, PALM2AKAP2, PROK2, MORC2-AS1, HIRA,
COL8A2, TIMM13, KIAA0087, NEGR1, EPO, CD2BP2, AGAP2-AS1, ST6GALNAC6, SNRPD3, FBH1, COLGALT2, ATP6V1G3, PHLDA3, TGM1, ACSL5, RIPOR3, NFE2L3, KLF14, RAET1K, CALML6, TMEM201, MISP, SLC16A10, CHRAC1, HCG27,
SLAMF6, TRPM1, SPATA9, STK32C, GTPBP3, COMTD1, RS1, TIMM21, SPACA4, RBP2, LINC02249, ZNF596, PRMT2IP, CRYBB2P1, UBE2M, GAST, MASP1, BMP3, SLC9A2, KIAA1586, PCDH12, PRRT2, NRBP1, COL9A1, ATG2A,
ZNF443, ARL14, NHLH1, HFM1, FLVCR1, MUSTN1, MCMDC2, ZNF785, RAB17, SLC12A4, NR1D2, GAK, RNASE8, DNAJB3P, DEPDC4, SLN, SFTPB, SNTG2, PAGE4, DRC2, TRIM66, NEDD1, CBY1, HEY2, ANKDD1A,
KIF12, PODXL2, TNIP3, SLC1A5, LUZP2, GPR27, GATA1, TPGS1, TMEM131L, WASL, NDRG2, LOC723809, C19orf47, WDR46, PLEKHM2, LENEP, CRISP3, ASB4, GBA2, CBFA2T3, HOXC13, DSC3, ABCA6, BCL11B, TPD52L2,
MAGEA1, MYH2, POSTN, IL17RC, TSPAN17, KCNJ3, DHX34, TRIM54, MROH2B, CD48, VSNL1, GPR37, A4GALT, RIPPLY1, GNG3, SLC6A19, LINC00597, RAC3, KLK3, SLC15A1, ARPC4, CPA1, PLCL2, GNPDA1, INPPL1,
TSGA10IP, NEIL3, POFUT1, SPAG7, TGIF2, DYNC2H1, DIRAS3, XIRP1, KLRC3, TAGLN2, ATP8A1, SYCN, FAAP24, TTC29, MMP21, FBXL22, CLIC6, SLC28A3, NMRAL2P, SLC27A4, ABTB1, FSTL5, CRYBA4, LINC00310, RBBP5,
DCPS, OBP2A, POU5F1P4, CCL19, UPK1B, EMX1, PLCD3, TIMM44, HS3ST2, ZNF90, IQGAP2, ANKRD19P, SLC1A3, XAGE3, NSMCE1, SARDH, U2AF2, GSDMD, ATP5PD, CFL1, KRTAP4-3, DSCR9, ARL10, NADK2, A2ML1,
MIA, LRWD1, GNRH1, ZFP69B, DUSP6, SLC6A1, RGS7, SLC16A4, S100A8, PARP16, ERP29, SHISAL2A, SLIRP-OT1, TXK, UGT2A3, DNAH17, KIF2B, REPS1, UBE2U, KCNJ2, CTNND1, HPR, TRPC6, EMD, IGFL2,
FOXRED1, MAP2K5, TMED2, CIITA, OPRK1, CACNG8, C8B, RAB39A, TAAR6, PLP1, ZBTB46, ANPEP, CSNK2A1, RCVRN, PCMTD1, AKT1, ASIC2, SLC26A3, BNIPL, CFAP44, GP9, ATP8B4, APOBEC2, HERPUD2, HNRNPUL2,
RHOJ, ZBTB18, GPR18, FLNA, SERPINA13P, RALGDS, IGSF10, SLC39A7, DCLRE1B, SNTG1, SMARCB1, SAMD13, KCNJ2-AS1, HEXD, CLRN3, LOC643037, C1orf210, LOC285735, PSMD11, ACP2, MAP4K2, WDR87, CLRN1, MED15, ZFP37,
CDH3, ADAM10, LINC00114, SMN2, CC2D2B, FBXO45, EGLN3, HDHD5-AS1, UCN, APLNR, SLC40A1, KRT27, LRIT2, MCOLN2, SEMA6B, CFAP69, PYGM, PPTC7, SPTBN4, ARHGAP5, PACSIN3, CENPL, RNF25, LRFN3, FAAP100,
FGFBP2, ZNF847P, FRMPD4, RNASE6, ADH1C, F2R, SLC31A2, UMODL1, BRIP1, RCN3, LRRCC1, LOXHD1, GHSR, TAAR8, CST7, CYP26B1, LOC647107, SP140L, LRRC43, LINC00588, HTR3E, ZNF667, LOC644538, DPP7, AKR1D1,
HPGD, ACACB, ABCA7, LOC286002, ZNF165, RNF150, TMEM14EP, LYPLA2P1, XKRX, LMO3, MMP13, TNIP2, SNAI3-AS1, AP1S1, ZNF205-AS1, OR10J1, PI4KAP2, NUDT9P1, MTX3, IL27RA, BEST4, ARIH2OS, STARD4, C8orf58, CRYM
